CPC006 PL21 6H-lonidamine-177.6
Homo sapiens, Enrichr library LINCS L1000 Chem Pert

Set type: genes differentially expressed after treatment with a drug or compound
Resource: https://clue.io/

Up-regulated or higher (66):
CCL18 TUBB6 CD209 GTF2H3 PLXND1 ARHGAP19 HUNK ADCYAP1 CTDP1 CGREF1 EIF4B ARHGAP25 C2CD2L HBS1L DHRS12 GABRA4 PAF1 STAMBP AP3S2 PLEKHH3 AKAP9 CDH3 FOXO3 SNCA GRID2
BIRC2 LOX DLEC1 GORASP2 CD24 ADAMTS8 GOLGA2 HUS1 ELOC CRLF3 AAK1 DNTTIP2 ARHGEF7 ERG ASS1 ATXN10 DENR AOAH PPIA DDX31 DPM2 AKR1C1 LOC100287483 APEH EPS15
TRIM13 SHB BET1 ODAD2 CASKIN2 GALNT1 DLGAP4 NRXN3 CYP2A7 STX1A CACYBP GYS1 CTBP2 SLC27A3 ARHGAP22 ARTN

Down-regulated or lower (48):
- AHCYL2 (adenosylhomocysteinase like 2)
- CHCHD7 (coiled-coil-helix-coiled-coil-helix domain containing 7)
- HSPA13 (heat shock protein family A (Hsp70) member 13)
- HFE (homeostatic iron regulator)
- DOCK6 (dedicator of cytokinesis 6)
- FANCI (FA complementation group I)
- BAIAP2 (BAR/IMD domain containing adaptor protein 2)
- GATA4 (GATA binding protein 4)
- ACKR1 (atypical chemokine receptor 1 (Duffy blood group))
- FKBP2 (FKBP prolyl isomerase 2)
- CTAG2 (cancer/testis antigen 2)
- ASB9 (ankyrin repeat and SOCS box containing 9)
- EML3 (EMAP like 3)
- AIF1 (allograft inflammatory factor 1)
- TFEB (transcription factor EB)
- PVR (PVR cell adhesion molecule)
- CTNNA1 (catenin alpha 1)
- DDX18 (DEAD-box helicase 18)
- GPAA1 (glycosylphosphatidylinositol anchor attachment 1)
- CRYZL1 (crystallin zeta like 1)
- RNF19A (ring finger protein 19A, RBR E3 ubiquitin protein ligase)
- XBP1 (X-box binding protein 1)
- ABHD17A (abhydrolase domain containing 17A, depalmitoylase)
- FKBP4 (FKBP prolyl isomerase 4)
- BMP7 (bone morphogenetic protein 7)
- ATP11B (ATPase phospholipid transporting 11B (putative))
- STMN1 (stathmin 1)
- DAPK3 (death associated protein kinase 3)
- GPR137 (G protein-coupled receptor 137)
- AFF1 (ALF transcription elongation factor 1)
- CENPC (centromere protein C)
- GNPDA1 (glucosamine-6-phosphate deaminase 1)
- FOXD3 (forkhead box D3)
- YME1L1 (YME1 like 1 ATPase)
- HUS1 (HUS1 checkpoint clamp component)
- GABRR2 (gamma-aminobutyric acid type A receptor subunit rho2)
- CUL4B (cullin 4B)
- DDB1 (damage specific DNA binding protein 1)
- GAL (galanin and GMAP prepropeptide)
- AQP1 (aquaporin 1 (Colton blood group))
- CCR9 (C-C motif chemokine receptor 9)
- HTR5A (5-hydroxytryptamine receptor 5A)
- HLA-DOB (major histocompatibility complex, class II, DO beta)
- ELAVL1 (ELAV like RNA binding protein 1)
- NRAS (NRAS proto-oncogene, GTPase)
- ELF4 (E74 like ETS transcription factor 4)
- HABP4 (hyaluronan binding protein 4)
- CCNH (cyclin H)
